# GSE142210 2 V 8 PANOBINOSTAT HUMAN (part 2 of 2)

Organism: Homo sapiens
Source: Enrichr library RummaGEO DrugPerturbations 2025
Set type: genes differentially expressed after treatment with a drug or compound
Resource: https://rummageo.com/

Up-regulated or higher, continued:
ATG2A, KDSR, DOHH, UBTD1, FMNL3, CCNL1, RECQL4, CDYL2, FAM117B, EEF1D, ARHGEF10, AXL, SURF6, GPR146, PHF24, NBEA, CEP104, AP2M1, CNOT1, ZFAND2A, TEX2, KIF21A, GZF1, EFCC1, LPCAT1,
COX19, SHISA2, C8orf33, FAM110B, ARHGAP35, PDXDC1, CORIN, PRUNE2, ZCCHC14, ARHGAP26, PAG1, FRMD8, TESK2, PHKG2, RANBP10, FLT1, FAM168B, SYNJ1, BICD2, VPS26B, ASAP3, PREX1, GRK6, MPV17L2, CAMSAP2,
LARGE1, ZNF761, UBALD2, ACD, BACE1, TMEM41A, TICRR, SPATS2, IRAK1, CHKA, KLHL24, SLC25A30, MTSS2, INPP5F, EHMT2, ARHGEF7, ABR, PHGDH, BMP7, CMTM4, RFLNB, DPYSL5, FZD4, KDM4B, RIMS3,
SPSB3, LLGL1, CECR2, ACIN1, FNBP1L, IGSF9B, DENND2B, CES1, SEC14L2, AGFG2, SRPK2, KREMEN1, MTSS1, BIN1

Down-regulated or lower (1475):
BIVM, IFNAR1, BEX2, TAPBPL, PLAAT3, HLA-DMB, RPL15, APOBEC3C, RPS21, COMMD3, PSMD14, CZIB, BCKDHB, IRF2BP2, NT5E, DDX47, CXCL8, TMEM141, PSMC4, FDX1, MRPL13, RAB5IF, NDUFB11, MAP1LC3A, MRPS24,
KLF6, GAS6, TMEM126B, RPN2, COMMD10, CDCA7, ALG3, PRDX4, RPL36A, S100A11, PCID2, NUDT12, TMEM208, CCDC71, ZNHIT1, G6PC3, HNRNPL, DTD2, ASB5, RNASEH2A, ACAD10, DHFR2, LSM3, YWHAH, KCNE4,
NUDT6, MED7, KANSL1, UFL1, BTN3A3, RBMS1, ANXA4, NDUFC2, SERINC3, LIMA1, NUDT2, TMEM59, GRAMD2B, TTC1, IFNGR2, RER1, MRPL20, RIN2, RAB9A, CNRIP1, ARPC5, H3-3B, RARS1, DPH6, ZSCAN18,
TSG101, DHRS7, APMAP, GGPS1, ARLN, RARRES1, PRCP, LRP12, SCAND1, COA5, CASP8, TOMM22, PON2, TPMT, FOSL1, S100A6, HSBP1, SMIM10, ADORA2B, FASTKD2, CREG1, ZDHHC12, TMEM35B, RPUSD3, RPL31,
C3, SRSF1, YWHAB, BDNF, RPL41, RNF170, HEG1, NFE2L2, PAQR3, P3H2, TACO1, RAB7A, CADM1, G0S2, PELO, LYPD6B, OSTC, SLC30A6, IL7R, NCSTN, SLC38A10, PSME2, NAMPT, METTL23, TOMM5,
COX8A, XTBD1, HLA-F, GET3, LY96, HNRNPA3, FAHD1, ATP5F1C, ZBED8, BIRC3, ACSL6, TMX1, FKBP1A, HMGN1, UQCC5, MICOS10, LGALS3, CD9, SQOR, NOP10, ATOX1, RRBP1, SCRN3, MIEN1, STMN3,
ERI3, BACE2, TRIB1, TMEM9, FLOT1, WDR41, TRIM69, KRTAP2-3, TMEM69, ING4, MAGED2, UQCRH, IFI6, SLTM, RAB7B, EDN1, TMEM60, GSTP1, COMMD4, INHBA, TOMM7, IFT20, CTSL, ELOC, SPTLC3,
COLEC12, MIMS2, EIF4E, LDAH, ERGIC2, CCDC85B, SLC35G2, C14orf119, ATP5MJ, LPAR1, RPS7, TRMT10C, ACBD4, FBXL5, LAPTM4B, COL8A1, ZBED11, TMEM50A, FDPS, PPME1, ALPK2, NUDT9, RPS14, NELFCD, TXN2,
RPS10, SLC7A5, FILIP1L, RRM2, YIPF5, ACTN1, TTC8, SAMD9, SEC13, ARRDC3, TFAP2A, SMIM26, CXorf38, NRG1, PSMC2, H6PD, ALG1, HLA-DRB5, POLD4, PHLDB2, ATXN10, TMEM14C, NEDD4L, TNFRSF11B, TIMM17B,
CLIP4, IGFBP7, RNF181, NDUFA7, DHRS3, GPHRA, RAI14, UQCR11, MED20, FANCD2, SRSF5, MGST3, VGF, PSMG3, LYRM9, TPM2, MRPS23, CD59, CFH, PSENEN, CIAPIN1, NPC2, ATP5MC2, PSG4, ZMAT2,
SELENOT, IFI44, TXNRD1, DCAF8, CNN3, GJA1, ID3, TRIM21, TMCO1, TGOLN2, XRCC4, XRN2, NME7, BTN3A1, RUSF1, FZD6, TPM1, NDUFS4, ZNF512, HAT1, CHPF2, UBLCP1, PRORP, ATP5ME, NTPCR,
PLGRKT, STEAP1, GALNT15, NDUFA6, LAMTOR5, FASTKD1, ID2, BET1, MRPL32, TM4SF1, ATP5MG, SMIM11, IRF1, EXTL2, MYL12A, AKR1B10, IFT70A, PSMD7, UROS, ARL8B, LAMTOR4, ETS1, PPP1R21, TM2D1, UBXN4,
CAPZA2, H2AC6, TUBA4A, ANAPC13, NDUFAF8, PSME3IP1, COA6, ALG6, PFDN6, SLC20A2, TIMM8B, SLC25A11, PINK1, COPB2, ANKRD1, DOK7, TIPARP, TUBA1A, ITGA4, NUDT5, RPS18, UBA3, MINPP1, COXFA4, GRN,
COX4I1, FBXO32, XPO1, ADAM17, PSMB5, ISCA2, DKK1, GGH, NOTCH2NLB, PHLDA1, C12orf60, DCAF13, ALKBH2, FERMT2, HMGB1, DSTN, STK16, OXLD1, IFITM2, CTSC, EID2B, ATP5PD, PTPRK, TMEM70, PEX2,
GMPR2, MTCH2, HCFC1R1, POLR2L, PLPP6, IFITM3, PPIA, SRRM2, DGLUCY, LSM7, GLB1, BCAP29, CNIH1, PSMA6, NSMCE1, DARS1, CHPF, BHLHE40, COMMD6, TRMT5, SRP54, EMC3, NXN, TCEAL8, TUBA1C,
CLN5, RPA3, SLC1A1, ATP6AP2, MT2A, ADH5, DNAAF19, U2AF2, SIRT5, H1-0, RPS24, BTN3A2, TEX264, MRPS15, GBP4, TIAL1, PSMB9, CD164, MRPS35, FADS2, PPP2CA, PRDX3, SZRD1, GRIK5, SLC14A1,
TMSB10, TMEM138, APOL1, KEAP1, SSR2, ANLN, CD55, ADGRE1, ZSWIM7, PIGF, TCEAL6, ATP5MC1, SLC2A11, L3MBTL2, NDUFB8, SLPI, PARK7, ATP6V1F, NIT2, DDX17, SLC46A3, LACTB, IL10RB, PIGK, SF3B5,
MRPL19, PIP5K1A, OXA1L, NLN, AGK, RPL30, FDXACB1, CDS2, CTSH, FAM20C, AP3S1, TGFB2, TM7SF3, PLAU, FMO4, VAMP5, TAF7, RFESD, AK3, POLK, SUMO1, MORF4L2, CKAP4, PPP2R1A, MRPL14,
CALD1, LMO7, IL27RA, CTSA, PRSS23, LDOC1, LBR, SLC16A4, CKLF, POLE4, UQCRB, SLC38A2, KCTD20, SCARB2, ALDH7A1, ROMO1, PTX3, TNFSF9, HMGCL, SFTPA2, NABP1, AURKAIP1, PPIB, MMADHC, FKBP3,
APH1A, PGRMC2, HIF1A, TRIM16, ATP6V0E1, GSTO1, GDAP1, DMAC1, ANXA1, PPP4R1, TPT1, GBP1, HDAC1, ANO10, SLC25A37, B3GALT9, CDC27, TMEM230, PSMA3, RPL26L1, GTF2H5, SNRPD2, MEAK7, POLR2F, CHCHD2,
SDF4, LRRC8D, TMEM14B, ANGPT1, TPM4, IGFBP3, IL32, GALE, HNRNPR, PLS3, FGF13, MDH2, PSMC6, CTSD, HIKESHI, TRMT1L, AMZ2, MYL12B, SH3BP4, KBTBD4, EXT1, DUT, ARRDC4, TFB1M, GNAI1,
AP2S1, MRPL24, PDPK1, TMEM267, EPDR1, HEMK2, EDIL3, GABARAPL2, THAP6, CCNB1, HNRNPLL, CYB5A, HSPE1, PTGES3, F2R, UQCR10, CCNA2, RAN, C1QBP, SEC22B, TPRA1, SMAD3, BLOC1S1, CLDND1, NQO1,
TMED9, GSTM2, HNRNPD, CPT2, EID1, B2M, MLLT11, SSBP1, PNPLA3, CYTL1, KYNU, HEXA, COX5A, MFSD11, PYCARD, DECR1, SUMF2, URGCP, SYCP2, SUCLG2, OCIAD1, SELENOM, DNTTIP1, MCFD2, RPS26,
TMEM67, DNAJC30, M6PR, PNKD, OXCT1, CEP41, COMMD8, MRPS34, SOCS5, JKAMP, PAFAH2, AP1S1, COQ9, OAS1, L3HYPDH, GDF15, SYNJ2, PSMD10, APOBEC3G, TNFRSF21, SLC35B2, GLIPR1, STMP1, CNOT11, LGMN,
CYB561A3, MRPS14, METTL25B, AGA, RPL5, COA1, AMIGO2, UXT, SNRPE, RPL17-C18orf32, TGM2, SDC4, MUSK, CEBPZOS, SPAG7, SEMA3C, LSM4, NEIL3, TMEM126A, PDE5A, RRAD, DUSP6, GLRX3, TMEM165, PLPPR4,
OST4, H1-2, TCEAL9, ERLIN2, THYN1, DDX5, KLHDC2, SLC16A12, CHMP4B, NMT1, ARFIP2, PEX3, GLMN, MRPL16, ASAH1, NME3, MRPL17, UBE2L3, RBL2, ATP1B3, CD63, YWHAE, MRPS18B, PRNP, PLAAT4,
IDH2, NDUFS5, SNRPB2, LDLR, HMOX1, TXNDC17, PYURF, RAB1A, ZNF32, PTCD2, RBX1, HMBS, CCND1, ERAP2, RPL22, MBTPS2, APOBEC3B, ITFG1, TMED3, NECTIN3, MYL6, ACADM, MRPL11, RTN4IP1, TRMT112,
RARB, CWC15, SERPINE2, LAPTM4A, VPS25, CSTF1, CCNH, MLH1, SMG8, ATP5PO, CHCHD1, SMURF2, ORMDL2, HSD17B8, SPG7, HINT1, FMC1-LUC7L2, STOML1, DARS2, FOSL2, METTL15, CAP1, BEX3, MDK, TBC1D8B,
PIGM, VSIR, NECAP2, IER3, CERCAM, NXT2, GALNT18, F2RL2, CCNI, SHB, BLVRB, MTLN, MCM7, PMPCB, NUDT7, COA3, CCT5, COQ8B, PTMA, ELL2, TMEM223, HLA-DMA, ARL2, BASP1, GPR85,
CST1, ARPC3, ATP5F1E, CCT4, ETFRF1, CALM2, NDUFA11, METTL5, SLC39A10, C1RL, MRPS33, TRAM1, HEXB, ANAPC11, LYPLA2, SLC26A2, NAT8, TCAIM, SLC16A6, SLC17A5, PHTF2, MYDGF, TMEM186, CTSS, SNRPG,
GEMIN6, ABCG2, SSR3, APH1B, RING1, SAR1B, MRPS16, PSMA5, THBS1, TFPI2, MKI67, SERF2, CYP4F11, BBS2, MYCBP2, PDIA6, RPS27, TMEM9B, TCEA2, SAA2, LUM, RHOC, PCLO, SLC20A1, INTS14,
C5orf15, ATP6V0B, PRPS1L1, TNFRSF12A, THNSL1, UQCRQ, VDAC3, SNRPB, HLA-A, NT5C3B, POTEF, SNRPF, HMMR, OR6C74, COX7A2, ALKBH7, FAM114A2, OVCA2, GTF2H3, ZCCHC9, PIGU, MATN2, MYC, CXCL12, PIGY,
PGM2, IVNS1ABP, TNFRSF1A, EFHD2, CYP19A1, NCBP2AS2, AMN1, SUB1, SNX18, IFI27L2, HMGB2, THOC7, PYM1, BST2, TXNDC15, XRCC5, TRIM6-TRIM34, HIBADH, GTPBP8, HPS5, COX7B, OGFRL1, ATPSCKMT, CASP1, MPV17,
MTHFD2L, RDH11, CYP1A1, STAT1, TEFM, MRPL40, RTL8C, TMA7, PHGDH, CPED1, NDUFB2, HLA-B, NDUFB1, POPDC3, FGGY, SHISA5, PBK, MTG2, BCAR3, BANF1, KLHL12, C19orf53, SCCPDH, SEM1, SYP,
FAM47E-STBD1, UGCG, MRPS6, ERBIN, MORN2, H2BC21, IRS1, TGFBR2, ATP8B1, TMEM106C, STYXL1, FKBP7, ID1, SUPT4H1, RTL8A, NDUFV2, RSL24D1, CBR4, LAMTOR2, PYGL, KRT81, TMEM45A, UNC50, NDUFB4, CITED2,
CC2D1B, SRXN1, UQCC2, CD47, MMAA, MTX1, RNF13, IFT25, CIAO2A, NR3C1, LAMTOR1, PFN2, SCG2, ICE2, OLR1, NDUFA1, APOL3, ACTR3, H4C15, TSPO, SLC35A2, DLGAP3, PPIG, NDUFS6, NAXE,
GSTM3, UBL5, RPP25L, MRPL41, TALDO1, OAT, SPCS2, BOLA2-SMG1P6, APOO, TMEM205, CHLSN, COX17, CYRIB, SPCS3, TSPYL4, CPA4, SRP9, TACR1, NDUFB7, COX6B1, AGPS, CTBS, DPM3, PGRMC1, COPS7A,
GGT7, PTGER4, S100A9, PHF5A, MOCS2, RPL34, NAE1, RPN1, MSMO1, SDHB, SNRPC, CMC1, EPHA2, SEC14L2, NAGLU, ARV1, SEC23IP, FHL2, TPST1, TIMM17A, DYNLT1, DAZAP2, MRPS21, UQCRC2, SERPINB6,
UQCRC1, C1GALT1C1, RRAS, LYPLAL1, NDUFA3, CMTM6, PSMA7, HCCS, TRAPPC1, KRTAP1-5, SH3D19, IER2, CD24, EGR1, CALU, BMP4, NR2F1, PET100, PPT1, OPN3, TMEM14A, GCLM, SQSTM1, ZMYND8, SLC38A1,
MPG, MICOS13, DAD1, C5orf24, AKR1C3, GINM1, TMEM106B, MAP3K14, PDCD5, GMPPA, CLIC1, CTNNB1, COX16, FZD2, UBE2T, DNAJC8, NOC3L, AMOTL2, TAF10, NAA38, DBI, ACTG2, ATP6V1D, SPRYD4, DYNLRB1,
RPL38, RPS27L, UQCRFS1, TFPI, ZNF593, SMPD1, MDH1, DHFR, SEMA3A, ESD, SERBP1, ACOT2, PTTG1IP, SLC33A2, MGST1, RPL36, APP, UPP1, IFT43, ARCN1, RBM12, NDUFA13, CHMP2A, ENY2, TMED10,
TNS3, BOLA2B, ACTBL2, C6orf89, AIG1, CYB5D2, PCLAF, SRSF7, DGUOK, UCHL3, FPGT, CMTR2, BSCL2, SERPINE1, ECD, IRF2, HMGN4, PERP, OSTM1, MUL1, GTF2H2, CD70, HYAL2, SLC35A1, PSMD3,
SUCLG1, NIPSNAP1, NFU1, COX5B, RNF7, CISD1, NDUFB3, C11orf68, SLC39A1, ATP5PF, PEX39, MPC2, TINAGL1, RBIS, CARD16, SCGB1D1, FUCA1, TIMP3, SMIM12, TMEM258, GBA1, MPLKIP, PIR, MAGOHB, DCBLD1,
CYP1B1, FRMD6, TMEM101, RPL27, CD151, BCAM, FTH1, TMCO6, SF3B6, RPL32, FNDC3A, NFE2L3, WDR5B, CASP4, MRPL52, MCTS1, JMJD4, ECM1, EDEM2, POMGNT1, FOXRED1, GPRC5A, ATP6V1E1, PSMD13, HERC4,
SMARCD3, SNX3, RANBP1, ATP5F1A, TIMMDC1, CIAO2B, HLA-C, RPL36AL, AIFM2, RRAGA, SLC50A1, IFIT1, ZRANB2, MGMT, ACTG1, ALG2, RMDN1, ITM2C, CSRP1, DDTL, LMBRD1, NAA20, PRKAA1, PSMB4, BRK1,
MAGEH1, TMEM42, NDUFB5, EXT2, KRT86, MYLK, VMP1, ITM2B, CPSF2, CBR1, SLIRP, TRAPPC3, EEA1, PTGR2, FOXF1, TMEM256, LAMA4, VCAM1, H2BC5, HLA-DPA1, TOMM6, RAB32, SLC25A24, ERMARD, NUTF2,
NTN4, RPL39, GPX8, ASPM, ALG8, ARF5, XRCC6, CLU, TNFRSF9, VPS29, GMFG, ATP5PB, DDOST, REEP3, GSTK1, ACSL3, ATP5MK, SDHC, ERH, SPARC, TMEM123, NFKBIA, ZKSCAN2, PLA2G4A, DCTN6,
IARS2, S100A10, SDHAF3, GNPAT, IL21R, SUMO2, USO1, NDUFA2, ACOT8, PSMA2, STMN1, WNT5A, CTSB, AJUBA, GLDN, NME1, PPP4C, MMP1, LEPROT, MACROH2A1, VAPA, GCSH, PLOD2, APOL6, SLC12A8,
TSEN15, IFT70B, HDDC2, SOAT1, POMP, HAX1, GOLGA1, NDUFB9, SMUG1, MRPL15, SMIM30, C6orf120, SRGN, NUDCD2, DCAF6, RHEB, NXT1, SERPINB2, IFIT5, ZDHHC4, H2AZ1, PSMD4, UBE2N, OMA1, GET1,
OXSM, SNX14, RBM7, BBS10, RPS15A, CBR3, TMEM161A, TRIP6, PSMB1, AK2, C11orf71, GPX4, SLCO2B1, SLC30A5, CD163L1, PRELID1, CAPZB, SLC35G1, LAYN, ANXA2, ABHD10, EIF3I, SEC61B, COL1A2, POLDIP2,
NDUFS2, DLGAP5, IPO9, HLA-DRA, BOLA3, NIPSNAP2, HPRT1, PPIF, RAD23A, ZDHHC16, TARS2, ASF1A, COPZ1, CETN3, DNASE2, SKIC8, RPL35A, DRAM1, NIPSNAP3A, PAPSS1, DDX28, GPCPD1, PSMD11, PCYOX1L, CAV2,
LMAN2, SPCS1, MORF4L1, AOPEP, POLR2K, POT1, ZNF226, ATRAID, RABAC1, PIGC, POFUT2, PTPRJ, CHMP1B, ITGAX, GLB1L, FAM229B, CNIH4, NDUFA8, RPS29, ARPC4-TTLL3, PTGR1, EPHX1, ADM, PSMA1, ZNF608,
KIAA0319L, CPQ, OGDH, HLA-DRB1, NNT, CBX3, PSMA4, SYT12, TCEAL1, FAM177A1, TMSB4X, MRPL57, PRDX1, NEMP2, RAD50, SLC25A21, ARL6IP5, TGIF1, CFL2, PSG5, SDHD, PSME1, MMUT, MARCKS, PLK2,
GPR108, S100A13, SMIM8, EIF5AL1, LAMC1, HLA-DRB3, MT1X, ASCC1, NDUFS1, CAV1, SCG5, TMBIM4, YWHAZ, BCL3, PDHB, ENC1, FTL, PCCB, ATP5MC3, CUL4B, ACOT13, CCDC71L, CEBPD, ERAP1, MRPL34,
CDH6, SNX17, COX15, GSAP, EVA1A, PHB2, MRPL36, MRPL33, TIMM23, GPNMB, PTRH2, MED31, DCBLD2, TCTA, HNRNPH2, CAPZA1, TAPBP, PSMB3, PLEKHA6, CYB561D2, F3, TMEM59L, FAF2, SRI, SUMF1,
TNFAIP1, KTI12, FJX1, ASPH, GLRX, TRIB2, COPS9, SLC16A9, GBP2, UCP2, RPL26, STARD3NL, NFS1, EIF2S2, CHURC1, DNAJC25-GNG10, RHOBTB3, DSEL, YIF1A, ERG28, GFM2, THOC6, PROCR, PIGV, MRPL21,
RFT1, PSMB6, COX6C, NEDD8, PPIL1, NUP37, ATP6V1B2, SIL1, PUF60, PFDN5, GSR, MRPS7, BCL2L1, DIPK1A, PAM16, HIGD1A, CD44, BICC1, GABARAP, SDC2, TMEM160, NDUFAB1, YIPF6, MRPL43, IL6,
PSMB8, GLT8D1, POGLUT3, VKORC1, SPAG16, BRIX1, IFNGR1, CSF1, PTGFR, RNF139, NDUFB6, PPIH, CDH11, GLMP, PSMD6, ATP5MF, FNDC3B, WNT5B, ISG15, PFDN1, TSPAN31, IAH1, EPM2AIP1, COX6A1, LDHD,
SLC2A1, SLC9A8, NAT14, TIMP1, APIP, SLC4A7, IFITM1, SEC61G, GALNT1, BLOC1S4, SPPL2A, CALHM5, CCDC89, SLC35D1, AKR1B1, RHOA, TM9SF4, SLC35F5, MAGEF1, SNAPC5, TRNAU1AP, CCT3, GNG11, IFI30, MRPL51

Study: GSE142210
